BRAP
Homo sapiens, CM4AI KOLF21J CRISPRi Gene Perturbation Atlas, Harmonizome

Up-regulated genes (251):
ABCA10, ABCC2, ACRBP, ACSL5, ADAM20, AK8, AKR1C2, ALG12, ALG6, ALPK2, AMER2, AMMECR1, ANKRD36, ANKRD62, ANXA2R, ANXA5, AOC3, APOH, AQP6, ARHGAP12, ARID5A, ARL14EPL, ATXN7, AVPR1B, AXDND1,
BCO1, BMP4, BMP5, C20orf203, C9, CALCA, CAMKV, CCDC25, CCDC68, CCDC9B, CCR10, CCT3, CD70, CDHR1, CDHR4, CFAP47, CIP2A, CLEC4A, CLINT1, CMTM2, CNTFR, COL4A2, COX8C, CRACDL, CRYBA4,
CSDE1, CSF1, DCLRE1C, DDIT4, DISC1, DNAH10, DNAI7, ECI2, EDN3, EHD1, EIF3K, ETV6, FABP12, FAM110D, FBXW12, FER1L6, FES, FNDC5, FSD2, GAL3ST4, GCM1, GEMIN6, GJA9, GJB3, GOLGA8H,
GPRC5C, GRAP2, GRK7, GSDMA, GSDMD, GTSF1, HBEGF, HDAC4, HMCES, HNF1B, HOATZ, HSD11B1, HSPB6, IGFBP7, IKZF2, IL23A, ILDR2, ITGA11, ITPKA, KCMF1, KCNA3, KCNE1, KCNG2, KHK, KNL1,
KNSTRN, LHX2, LINC02798, LOC102724877, LOC124904542, LOXHD1, LRRC31, LRRC56, MAGEA12, MBIP, MEIG1, MEIKIN, MEIOC, MFAP3L, MFAP4, MLIP, MROH6, MST1, NAT16, NBPF26, NFAM1, NKX3-1, NLRC3, NMBR, NOL4L,
NPFF, NPNT, NPSR1, OLFML1, OPRM1, OR10A3, OR2A14, OR2A7, OR52E5, OR56A1, OR6A2, OVOL2, PAQR9, PARP15, PATL2, PCDH19, PCDHB12, PCDHB5, PDCD1LG2, PDE11A, PDRG1, PELO, PGBD5, PGRMC1, PHF12,
PHF23, PIH1D2, PLA2G2C, PNKP, PNLDC1, PNPLA1, POTEI, PPP2R5C, PRB1, PRDM16, PRR19, PRR22, PRR4, PSMA8, PTP4A1, RAB9B, RAC1, RAE1, RAMACL, RASGRF1, RAX, RBM20, RGPD4, RGPD5, RNF122,
RNF25, RPL14, RSPO1, S100A2, S100Z, SARM1, SBK2, SCGB1A1, SCN2A, SCUBE2, SEMG1, SERINC4, SFTPD, SH3GLB1, SH3TC2, SHBG, SHE, SLC10A4, SLC26A4, SLC27A3, SLC30A10, SLC5A3, SLC6A18, SLC9A2, SNPH,
SNTB1, SOX21, SPINK13, SPMAP2L, SPRN, SST, STX11, SULT1C4, SULT6B1, TBX18, TCP11L2, TERB1, TFPI, THYN1, TJAP1, TLR3, TM4SF20, TMC8, TMEM127, TMEM184A, TMEM72, TMTC2, TNFRSF19, TNMD, TNPO1,
TOR4A, TP63, TPPP, TRIM24, TRPA1, TRPC5, TTC24, UBB, UCP3, VEGFD, VWA2, VWA5B2, VWCE, WDR93, WFDC8, WFIKKN1, WNT4, XKRX, XRN1, ZC3H11D, ZFP69B, ZIC4, ZNF395, ZNF534, ZPLD1,
ZRANB1
